Pmp22 OE mouse GSE1947 sample 970
Mus musculus, Enrichr library Gene Perturbations from GEO

Study: GSE1947
Set type: genes differentially expressed after knockdown, knockout, mutation or overexpression of the named gene
Resource: http://www.ncbi.nlm.nih.gov/geo/

Up-regulated or higher (270):
Sgk1 Axl Dct Bzw2 Eeig1 Dld Actg1 Spata13 Rbfox2 Rabggtb Atxn7l3 Arpc1b Rbbp4 Rpl37 Adcy2 Hsf4 Ephb3 Max Pcna Dusp16 Cbfb Csrp2 Ppp1r18 Gaa Eif1b
Sec61a1 Tnfrsf21 Atp6v1b2 Reln Tpp1 Amd2 Mtch2 Btg1 AW549877 Ccnd1 Pnrc2 Rps15a Sox2 Emp1 Rab5if Sdhaf1 Stk10 Dbi Aurkb Erh Rpl7a H3c11 Tpt1 Ednrb Lum
Plxnd1 Krt35 Gng5 Ddx5 Eef1a1 Uqcrq Timm23 Arf4 Cd63 Wdr1 Calm2 E330034G19Rik Litaf Psmd6 Cyfip1 Pou3f1 Cerk Wdr82 Gpc1 Tmed10 Hmgb1 Sumo3 Rai2 Rplp1 Id2
Arhgap39 Snhg5 Mmp14 Gm4354 Rnasek Plekha1 Clps Nutf2 Arhgef28 P2rx7 Akr1b8 Gnai3 Cfd Arl6ip5 Slc25a3 Anxa1 Sec11a Bmp15 Aco2 Adam11 Emp3 Tmem250 Fos Snhg1 S100a4
LOC674800 Laptm4a Klf9 Gypa Rbm3 Fam76b Fam171a1 Vmp1 Cog6 Gm2a Rps5 Rpl19 Gstp1 Rps10 Cdc42se2 Slc22a1 Tmem59 Rpl10 Gm11847 Bmi1 Slc44a1 H2ac6 Psmb7 Nrep H2af-ps2
Adh1 Anxa5 Rhob App Arhgdia Fam120a Atp5mj Ilf3 Sh3gl3 Ubb Ddit4 Ran Maz Elovl5 Lgals1 Sh3bp1 Tm9sf1 Gm10709 Notch1 Ccnd3 Jtb Sox4 Psma3 Rab18 Itih5
Septin9 Abca1 Rmnd5a Thrsp Ss18l2 Aatk Snrpe Rab20 Rps11 Atp5f1a Esd Timp3 Rps26 Erbb3 Abracl Vamp5 Cadm1 Rps3 Hmgb3 Ctss Rab12 Il10rb Id4 Cdk1 Wbp1
Clic4 H2az1 Fbp1 Etv1 Ezr Sat1 Rbbp7 Arglu1 Ei24 Cfl1 Hdgfl1 Rpl8 Plk2 Ca3 Cul4a Zranb2 Ckb Fkbp1a Cycs Egr2 Pip4p2 Pitx1 Psma4 Ppia Pcbp1
Banf1 Sowaha Serpine2 Lims1 Cdk4 Tomm34 Plp2 Fxyd3 Selenof Rfpl4 Rps17 Hmgn1 Cyp2e1 Lmo1 Zfand5 Prnp Gcm1 Txn1 Kcna1 Rack1 Jarid2 Rasd1 Pgam1 Prdx1 Trio
Apoe Pfn1 C5ar1 Tagln2 C78444 Rps27l Ppid Impa1 Rps3a1 Ctnnb1 Ddhd1 Kmt2e Sdc4 Slc25a5 Mdh2 Phldb2 Zfand6 Angptl2 Mapt Tra2b Snx6 H3c3 Fyn Pdia3 H3f3a
Mrpl52 Hsd17b11 Plp1 Txndc16 Glo1 Ptma Hnrnph1 Fabp4 Gm7426 Atp5c1-ps Gstm6 Tbxas1 Arl2bp Calr Postn Itgb1 Rpl18 Gm10845 Cachd1 Selenot

Down-regulated or lower (330):
Flot1, Cavin2, Gm11353, Tmem176a, Cdc42, St6gal1, Inpp5a, Sncg, Cmtm6, Cyp51, H2-T11-ps, Ndrg1, Col6a3, Anxa3, Sbf2, Npc2, Ptpre, Sc5d, Igfbp6, Use1, Sprr2j-ps, Fads1, Alad, Myrf, Cdkn1a,
Osbpl5, Myh4, Ostf1, Hmgcs1, Csde1, Rnf11, Sar1a, Cd24a, Itm2a, Slc72a1, Akr1b1, Myadm, Maged2, Ahcy, Ahnak, Msmo1, Mettl9, Arhgap45, Sec23a, Gatm, BC026585, Svil, Rtn3, Gpc3, Snx13,
Plpp3, Tuba1b, Sptbn1, Dnaaf10, Ash1l, Pgm2, Wdfy2, Smoc2, Rtn4, Kif1c, Rac1, Mpdz, Nacc2, Fcgrt, Pea15a, Tab2, Epb41l2, Hras, Lox, H3c14, Sult1a1, Mbp, Actn3, Slc41a1, Prss12,
Scd2, Spp1, Snca, Zfp94, Tmem134, Cnn3, Enpp2, Fdps, Hbb-b1, Strn3, Saraf, Arl3, Tmed7, Serpind1, Map4, Slco3a1, Ugt8a, Reep5, Aldh2, Rpl22l1, Gdi1, Hsbp1, Eef1a2, Lamp1, Fasn,
Ccl6, Fgf4, Septin2, Tuba1c, Elovl1, Dpep1, C78339, Hba-a1, Islr, Arpc2, Erbb4, 9530068E07Rik, Rpl13, Tprg1l, Nras, H19, Zwint, Degs1, Cdc50a, Higd2a, Crtap, Wnk1, Ppp1r12c, Nek7, Rap1gds1,
Tlcd4, Ftl1-ps2, Ndufa13, Col14a1, Egln1, Fgf1, Col6a1, Igf2, Dstn, Pcmt1, Hsd17b7, Tagln, Macf1, S100b, MARC2, Hmgcr, Col4a1, Gucy2c, Myl1, Pnkd, Mapk3, Rtn1, Abcd3, P4ha1, Mt2,
Sypl1, Lamb1, Col1a1, Tmod3, Vwa7, Cltc, Hbb-b2, Dynlrb1, D030029J20Rik, Tent5c, Arl6ip1, Galnt6, Mal, Sgce, Cd59a, Maged1, Rpl34, Nr2f1, Rab2a, Il16, Arhgap21, Ogn, Tiparp, Fstl1, Col3a1,
Rps13, Prx, Serpinc1, Dhcr24, Clptm1l, Spop, Dnaja1, Marchf6, Prkacb, Tnxb, Cpd, Pomc, Pabpc1, Hsd17b12, Rnpepl1, Sqle, Anxa2, Ech1, Ptpn6, Gfi1, Ripor2, Rdh11, Lancl1, D430019H16Rik, Gpr37l1,
Papss1, Arpc1a, Oga, Gpat4, Pdgfa, Tmem119, Slc25a1, Bpifb1, Fabp5, Glod4, Tmem160, Cd93, Acta1, Gdf5, Map3k2, Ckm, Aldoc, Ebp, Naxe, Sh3bgrl, Idh1, Clcn3, Mpz, Ccn4, Pkdcc,
Itgb4, Fn1, Acat2, Arl5a, Nes, Rgcc, Itpkb, Idi1, Calm1, Rrbp1, Epn1, Lama2, 4833439L19Rik, Ndfip2, Tkt, Cyp4v3, Cd9, Eif1, Man1b1, Tnnt3, AA408396, Lmo4, Omt2b, Ubc, Cd74,
Mylpf, Cpeb2, Atp5mk, Hcfc1r1, Elovl6, BC004004, Stab1, Glrx3, Stxbp1, Pvalb, Ndn, Nab1, Myo1c, Sprr1b, Add1, Acly, Scd1, Ndufa5, Myl9, Plac9, Adgrd1, Gm14743, Dock9, Acaa1a, Pter,
Pgrmc1, Nfatc1, Fndc1, Peg3, Tubb5, Rs1, Sptlc2, Emp2, Zcrb1, Ndufb7, Tmem176b, Arxes2, Evi5, Gabarapl1, Smdt1, Ank, Actc1, Lss, Sbds, Nsdhl, Cyb5a, Ndrg2, Arfgap3, Sft2d1, Hspb2,
Cul3, Mrps12, Tg, Hba-a2, Cops9, Limch1, Arln, Eno3, Fth1, C3, Sirt2, Tuba1a, Arl1, Zfr, Ets1, Snrp1c-ps2, Fdft1, Scarb1, Rnf13, Ldlr, Calu, Fut8, Mprip, Rell1, Cers2,
Mlec, Atp2a1, Wipf1, Kcnk1, Pcyt2
